MCF7 RESMINOSTAT 10UM 24H
Homo sapiens, Enrichr library Sciplex Drug Perturbation Signatures 2025

Set type: genes differentially expressed after treatment with a drug or compound
Resource: https://jaspar.elixir.no/

Up-regulated or higher (500):
AARS1, ABCB9, ABCG1, ABTB2, ABTB3, ACACA, ACSBG1, ACSF2, ACSL3, ACSS2, ACTG1, ADAMTS6, ADGRG6, ADGRL1, ADGRV1, AFF1, ALDOC, AMN1, ANKRD50, ANO10, ANXA1, AP2S1, APLP2, APMAP, ARF4,
ARHGEF3, ARID5B, ARL8B, ARMH1, ASCC3, ATG5, ATP2B1, ATP2B4, ATP6AP2, ATP6V0A1, ATP6V0D1, ATXN1, AUTS2, AVPI1, AZIN1, B4GALT5, BAIAP2L1, BASP1, BAZ2A, BBS9, BBX, BICDL1, BLVRB, BOD1L1, BRAF,
BRD4, BTG1, BZW2, CADM1, CALM1, CALR, CALU, CAMK2G, CAPNS1, CBX4, CCDC47, CCDC57, CCDC88A, CCNYL1, CCSER2, CCT3, CD36, CD81, CDH18, CDPF1, CECR2, CEP112, CERS4, CGN, CHST11,
CLEC16A, CLEC3A, CLIP2, CLTC, CLU, CMTM6, CNKSR3, CNNM2, COBL, COL26A1, COX6A1, CPEB3, CPEB4, CREB3L2, CREBRF, CRIM1, CRYBG1, CSNK1A1, CSRP1, CTNND2, CUTA, CYP46A1, CYTH3, DAD1, DAG1,
DBI, DCAF11, DDIT3, DEGS1, DENND2C, DENND4C, DFFA, DHRS2, DLGAP4, DNAJC1, DOCK4, DPEP2, DPF3, DPYSL2, DSCAM, DST, DYNC1LI1, EDA, EEF2, EGFL7, EGLN3, EGR1, EHD4, ELF3, ELL2,
ELOVL5, EML6, ENPP1, EPB41L4A, EPHA6, EPPK1, ERBB4, ERRFI1, EXOC6B, EXT1, EZR, F11R, FAF2, FDFT1, FGD6, FNDC3B, FOS, FOXA1, FOXP1, FREM2, FRMD8, FRYL, FTH1, FTL, GALNT3,
GCAT, GCLC, GDE1, GDF11, GDPD1, GHR, GIPC1, GLCCI1, GLS2, GM2A, GNAI2, GNB5, GNS, GPR137C, GPRC5A, GRB14, GRB2, GRHL2, GRN, GSK3B, H2BC5, H2BC8, H3-3B, H3C12, H4C8,
HADHA, HDHD3, HECTD4, HERC1, HERC4, HIBCH, HIF1A, HIP1, HLTF, HMCN1, HMOX1, HSH2D, HSP90AA1, IDH1, IFI27, IFI6, IFT43, IFT88, INSIG1, INSR, ITGAV, ITPK1, ITPR2, ITPRID2, JPT1,
KCTD20, KDM5B, KDM6B, KIAA1217, KIDINS220, KIF5C, KLHL24, KMT2A, KMT2C, KPNA2, KREMEN1, KRT10, KRT19, KSR1, KTN1, KYAT1, KYNU, L2HGDH, LAMP2, LCA5L, LDAH, LGALS1, LGALS3, LIMA1, LMTK2,
LMTK3, LOC112694756, LPIN1, LRBA, LRRFIP1, LURAP1L, LYST, MAN1A1, MANBA, MAP3K3, MAP3K5, MAP3K8, MAPK10, MARCHF10, MARCHF3, MARCKS, MAVS, MCCC1, MEAK7, MEGF9, METAP2, MFGE8, MFSD8, MICU1, MITF,
MLLT3, MMAB, MOSPD1, MPP2, MRPL13, MT2A, MTHFR, MUSK, MYH10, MYH14, MYL12A, MYL6, MYLIP, NABP1, NAT8, NBEA, NCAM2, NCEH1, NCOA3, NCOA7, NFAT5, NIN, NME7, NPC1, NPC2,
NPTN, NR4A1, NR4A3, NR6A1, NSD3, NVL, ORAI1, OSBPL8, OSGIN2, OTUD7A, OVOL2, PABPC1, PANK3, PARP16, PCDH7, PCLO, PDK3, PEAK1, PHF14, PHF21A, PHLDB2, PHTF2, PIAS1, PICALM, PIP5K1A,
PKM, PLD3, PLEKHB2, PLEKHM3, PLOD2, PLS1, PMEL, POLR2L, POTEF, PPARD, PPM1D, PPM1E, PPM1G, PPP2R5E, PRDX1, PRKCA, PRKCSH, PRPF40A, PRSS8, PSMB1, PSMB4, PSMD6, PTEN, PTGR1, PTMS,
PTPN1, PTPN13, PTPRK, RAB10, RAB29, RAB7A, RACK1, RAD51B, RALGAPA2, RALGPS1, RAP1A, RAP1GAP2, RAPH1, RASSF3, RB1CC1, RBM15, RDX, REL, RERE, RHOA, RHOC, RHOF, RIOK3, RNASE7, RNF114,
RNF216, RNF24, RNFT2, ROBO1, RPL28, RPL32, RPL3L, RPLP1, RPLP2, RPS16, RPS28, RPS3, RPS5, RPS6KC1, RPS7, RSU1, RTN3, RUNX1, S100A10, SALL4, SAMD12, SAMD8, SBF2, SBNO1, SCD,
SCGB1D1, SCPEP1, SDC4, SEZ6L2, SFTPA2, SGPP1, SGSM1, SH3GL3, SH3PXD2B, SHROOM3, SIK3, SIRT2, SKP1, SLC11A2, SLC12A2, SLC19A1, SLC23A1, SLC25A16, SLC25A36, SLC26A5, SLC2A6, SLC35F5, SLC38A2, SLC6A6, SLC9A1,
SLIT2, SLMAP, SND1, SOAT1, SOX4, SPAG9, SPSB1, SPTAN1, SPTBN1, SPTLC2, SQSTM1, SREBF1, SRRM3, SSBP2, SSBP3, STAT1, STAT2, STK24, STK39, STOM, SUFU, SWAP70, SYDE2, SYNPO2, SYTL2,
TACC2, TANC2, TAOK3, TBC1D8, TBC1D9, TBL1XR1, TCF7L2, TEAD1, TECPR1, TENM1, TEX14, TGFB2, THEM4, TIMP3, TJP3, TKT, TMBIM6, TMEM135, TMTC2, TNFRSF10B, TNFRSF11B, TNFSF10, TNRC6B, TOR1AIP2, TPM4,
TRAFD1, TRAK1, TRIM2, TRIM37, TSC22D2, TSPAN12, TTC28, TUBA1A, TUBB4B, TUBD1, TXNIP, TXNRD1, UACA, UBA52, UBB, UBE2H, UBL3, UBL4A, UBR1, UBR3, UGCG, ULK4, UQCRQ, USP25, USP32,
USP47, USP49, USP9X, VDAC2, VMP1, WASL, WDR17, WDR45, WSB1, WWOX, WWP1, XPR1, YPEL2, YWHAB, YWHAZ, ZBTB46, ZCCHC14, ZDHHC12, ZHX3, ZKSCAN1, ZMYND8, ZNF106, ZNF217, ZNF821, ZSWIM6

Down-regulated or lower (500):
SPPL2A, RPL10A, SEPTIN9, PIEZO1, RYK, VTI1A, BTBD7, CEP350, GREB1, INO80D, RASGRP1, SMAD3, UBE4B, BTAF1, MRTFA, TNRC18, SIPA1L1, ESR1, SLC7A1, OPA3, XPO1, XRCC5, SCUBE2, NCKAP5, IMMP2L,
NPAS3, SDK1, CTSD, NSD1, ANKRD28, PRPF8, MAP7, JAK2, CXXC5, CANX, DIP2C, PKN2, MLPH, SH3D19, GNAQ, RPL35A, RGS3, FZR1, AGR2, MAML3, LNPEP, CD63, HS6ST3, HECW2, VPS72,
NUCKS1, RHPN2, APPBP2, NR2F2, RANBP17, TPD52L1, BMPR2, RPL30, NFATC2, EPC2, NCOA6, MTG2, VAV2, LONRF2, CELSR2, CHD6, TENM3, ADNP, CELSR1, SPATS2L, TNPO1, ZNF652, RFWD3, ZNF609, ARSG,
ARHGAP10, ATP8B1, RPL15, DLG1, CTNNA1, CCAR1, NHSL1, TRIP12, MAN2A1, NCOA2, PAWR, TOM1L2, UNK, ATAD2, ARL15, SPIDR, YAP1, THOC7, RMND1, TMEM245, HACD2, SMYD3, RGS6, NEBL, AHNAK,
FNBP1, TMPRSS4, KAT6B, PRRC2C, GALNT6, TRIQK, IRAK1, COX6C, BMP7, MAST4, HNRNPC, DIP2B, HNRNPK, CACNG4, INTS2, PDS5A, PCED1B, PFDN4, EPHA4, MACF1, RNASE3, U2SURP, PIK3R1, JARID2, HECTD1,
XBP1, GATAD2B, SRRM1, KCNK6, VPS13A, PUM2, MALRD1, SPTSSB, SHISA9, RCOR1, MYOF, RAB11FIP3, RNASE12, NRP1, TRPS1, ZNF638, MYB, RPRD2, LPCAT1, THADA, ELOF1, ERBB3, TAOK1, SMARCC1, GNGT1,
EIF4G3, ZBTB35, STRN3, NHP2, EPS15L1, PRKCE, GNA14, IGFBP5, HP1BP3, BRIP1, SMURF2, EP300, MKI67, UVRAG, MCM4, TMEM150C, PTPRG, TBC1D5, TBL1X, DNAJC22, MECP2, BAZ1A, ENSA, IGF1R, PGR,
TNPO3, PHC3, PMEPA1, TRPM7, GNAS, PDXK, FGF13, NSD2, WDR20, RPS11, EMP2, RBM10, NUP160, TRRAP, ZC3H13, BCAS3, ATXN7, BIRC6, SENP6, MYO5C, EEIG1, ITGB4, ZFAND3, ST8SIA4, SMIM14,
SFXN2, ZCCHC7, PAN3, SPPL3, CRK, COL4A5, CLDN3, AOPEP, PUS7, SMARCC2, AVL9, CCDC170, KDELR1, GABPB1, ALCAM, CA12, TP53, NOL11, DNMBP, CYBA, FLNB, ELAPOR1, TET2, PACS1, NRIP1,
ATP9A, MSI2, ZFHX3, SH3BP5, TRIO, KAZN, TAPBP, TJP1, TMEM64, RNF115, RHOBTB3, ARFGEF2, FAM168A, PRKDC, PRRC2B, TTC17, AREG, R3HDM2, FBXW4, TFF1, GOLGB1, GAPDH, URI1, HUWE1, ELP2,
AGAP1, MED13, DPYD, USP34, KRT8, DCDC2, CENPP, EVL, NRCAM, ATOSA, DICER1, SMG6, PLCB4, ZNF124, ADCY1, CSE1L, TCF25, PRLR, ZDHHC20, AK1, TOP2A, ZMYM2, ZMYND11, WDFY3, NFX1,
HDGFL3, EXOC4, CDKAL1, SLTM, TMC4, ABCC5, TET3, FDPS, PHYKPL, BCAS1, FBP1, PLXDC2, CSDE1, ZFP64, IGSF1, NXNL2, MYO1D, RAB31, CTCF, ST8SIA6, DSPP, PBX1, ABHD2, ATP5MC2, PTPRA,
DIP2A, SLC39A11, ITGB5, PITPNC1, NPNT, CASK, NALF1, ANK3, ANLN, DLC1, SYNE2, DENND1B, BCLAF1, ATP1A4, PRR11, DGKH, NOTCH3, BCL2, GTF2I, IGFBP4, TLK1, BAZ2B, ARID1A, LY6E, ADCY9,
NIPAL2, BMPR1A, ARID2, SRPK2, SULF2, RMND5B, FMN1, SHANK2, GPC6, BPTF, ABAT, ZNRF1, ERGIC3, RBM39, FNBP4, SERPINA3, PRKAR2A, REV3L, DOCK1, CAND1, CREBBP, UBC, EIF4G2, FAM222B, ARID1B,
NIPBL, ARFGEF1, DIDO1, MED13L, MON2, MACROD1, SPOPL, TRIM33, RPS8, YWHAE, CYRIB, PARD3, SLC24A3, SMURF1, SUPT16H, SEMA3C, ZNF148, MYBL1, PPP4R3A, HNRNPUL1, PTMA, GATA3, NRF1, VEZT, COP1,
MCCC2, DHX9, TOP2B, RABGAP1, DTNB, EEF1D, SCRN1, FCHSD2, SIDT1, ATG7, SRGAP1, TOP6BL, ATXN7L1, CYP20A1, SMC4, LLGL2, MTCL2, BCAS4, FAF1, NCOR1, ASXL2, ZHX2, CUEDC1, ANKS1B, IQANK1,
ENOSF1, LATS1, REEP5, ESRP1, CCSER1, KPNB1, CCNY, MARK3, USP3, REST, ZMYM5, STARD13, SRRM2, CALCR, PBX3, OXR1, APBB2, LRP1B, CYB561, PDZRN3, TBK1, ST6GALNAC2, TFF3, SAPCD2, GLG1,
TMCC1, ABL1, SLC25A24, GFRA1, WDR73, TRIM28, RFX7, ECPAS, SPATS2, OSBPL10, MAP4, SETDB1, MUC16, TMEM164, RAB22A, ANKRD17, TMEM192, PARD3B, SLC7A2, NEK7, MBTD1, PATJ, TMEM87A, SMIM44, CLIC4,
HEATR6, PLCB1, LGALS12, IRS1, EIF4G1, HSPB1, NOS1AP, NF1, COMMD10, SLF2, LARGE1, GLI3, PTBP2, STARD10, SLC20A2, RPS29, CCND1, GMPS, CDK17, LRIF1, RALGPS2, ASH1L, INPP4B, STX16, SLC39A6,
GSE1, FBXL17, CUX1, DDX6, DDB2, ATXN2, TCF12, JMJD1C, RPSA, LDLRAD4, FXYD3, GNB1, ENO1, TPBG, UBE2R2, ZFR, SGCG, SVIL, CDK13, FANCI, ABR, MAP3K1, AMZ1, THSD4, KRT18
